# Differentially Expressed Genes In ESC Vs iPSCs GSE85347

Organism: Homo sapiens
Source: Enrichr library HDSigDB Human 2021
Set type: gene signatures collected for Huntington's disease research
Resource: https://www.hdinhd.org/

Genes (1200):
AAK1, ABAT, ABCA3, ABCB8, ABCF2, ABCF2-H2BK1, ABHD11, ACADSB, ACBD4, ACOXL, ACSF3, ACSM1, ADAM19, ADAM22, ADAM23, ADAM5, ADAMTS1, ADAMTS13, ADAMTS17, ADAMTS8, ADAMTSL1, ADAP2, ADARB1, ADGRA2, ADGRB1,
ADGRB2, ADGRG2, ADGRL3, ADPRHL1, ADRB2, AEBP1, AFAP1L2, AGAP1, AGAP3, AGBL4, AHNAK, AIG1, AKAP5, AKR1B10, AKR1B15, ALDH5A1, ALDH6A1, ALKAL2, ALOX5AP, ALX1, AMY1A, AMY1B, AMY1C, AMY2A, AMY2B,
ANAPC16, ANGPT1, ANGPTL2, ANKLE1, ANKRD2, ANKRD33B, ANKRD39, ANKRD54, ANKS6, ANO10, ANO2, ANP32A, ANP32CP, ANTXR2, ANXA2, ANXA2P2, ANXA3, ANXA6, AP3M2, APBA1, APELA, APOB, AQP3, ARFGEF3, ARHGAP21,
ARHGAP23, ARHGEF9, ARMC3, ARMCX2, ARMCX3, ARMCX6, ARPIN, ARRDC4, ASAP2, ASXL1, ATAD2, ATF7IP, ATF7IP2, ATMIN, ATP1B1, ATP2A3, ATP2B4, ATP6V0D1, ATP6V0E1, ATR, AUTS2, AXIN2, AXL, B2M, B3GNT9,
BAG2, BAHD1, BAIAP2, BAIAP2L1, BBS2, BBS5, BCAR1, BCL2, BCOR, BEX1, BEX2, BFSP1, BICDL1, BICDL2, BICRAL, BMP2, BNC2, BNIP3, BRI3BP, BSND, BST1, BZW1, C1S, C2CD3, C2CD4B,
CA2, CA8, CAB39L, CABP7, CACNA1E, CACNA1G, CACNA2D2, CACNB2, CADM1, CALCR, CALD1, CALHM1, CALHM4, CALHM6, CALN1, CAMK2D, CAND2, CAPN15, CASP9, CASQ1, CAT, CAV1, CAV2, CBX1, CBX5,
CCDC126, CCDC149, CCDC170, CCDC171, CCDC192, CCDC28B, CCDC30, CCDC40, CCDC47, CCDC85B, CCL18, CCL3, CCL3L1, CCL3L3, CCN4, CCND1, CCND2, CCR10, CD151, CD248, CD34, CD69, CD70, CD8A, CD8B,
CD8B2, CDC14B, CDC14C, CDC42EP1, CDC42EP4, CDH10, CDH11, CDH15, CDH18, CDIP1, CDK18, CDK8, CDK9, CDX2, CELF4, CEPT1, CES2, CFAP20DC, CFAP43, CGB1, CGB2, CGB3, CGB5, CGB7, CGB8,
CGGBP1, CGREF1, CHASERR, CHD6, CHIC2, CHMP6, CITED1, CLDN3, CLGN, CLMN, CLSTN2, CMTM7, CMTR1, CNGA1, CNOT12, CNTN1, CNTNAP2, COL12A1, COL18A1, COL4A5, COL8A1, COL9A3, COLGALT1, COMMD2, COPG2,
CORO2B, CORO6, COX7A1, CPEB4, CPNE8, CPXM1, CR1, CR1L, CRHBP, CRYL1, CSF1, CSPG5, CST6, CSTF2, CTAGE1, CTAGE15, CTAGE4, CTAGE6, CTAGE8, CTAGE9, CTBP1, CTRL, CTSC, CTSO, CUEDC1,
CUL7, CUL9, CUX2, CXCL14, CYB5D2, CYBB, CYBRD1, CYP1B1, CYP27A1, DAAM2, DAB2, DACT1, DACT2, DAP, DBX1, DCAF5, DCAKD, DCP1B, DCX, DDR2, DDX17, DDX60, DENND3, DERA, DHRS4,
DHRS4L1, DHRS4L2, DIAPH3, DIO2, DIO3, DLK2, DLX2, DMD, DNAAF19, DNAI4, DNAJB13, DNAJC21, DNAJC3, DNAJC6, DNASE1L1, DNER, DNM3, DOCK11, DOCK6, DOK1, DPP10, DPYSL5, DTNA, DTX4, DUSP26,
DUSP7, DYNC2I1, DYNLT1, DYNLT2B, EBF1, EBF4, EDN1, EDN2, EEA1, EFHC2, EFR3B, EGLN3, EGR4, EHBP1L1, EIF2A, EIF4E2, ELAC1, ELOB, ELP6, EMC1, EMG1, EMILIN2, EMP3, EMX2, ENC1,
ENO2, EPAS1, EPB41L3, EPHA4, EPHB6, ERAP1, ERICH2, ERLIN2, ERRFI1, ESRP1, ESYT2, EVC, EXOC4, EXT1, EZR, FABP5, FABP5P3, FADS3, FAHD2A, FAHD2B, FAM120C, FAM161B, FAM168B, FAM20A, FAM228B,
FAM241A, FAM3B, FAM43A, FAM53C, FAM89A, FANCB, FARP1, FASTK, FBLN5, FBXL7, FBXO24, FBXO4, FBXO41, FBXW4, FBXW8, FCHO2, FCRL3, FCRL5, FEZ1, FEZ2, FEZF1, FGF11, FGF2, FGFR3, FIGNL2,
FILIP1, FJX1, FKBP11, FKTN, FLNC, FLT1, FMOD, FNDC11, FOXG1, FOXN2, FOXO1, FOXO4, FRMD4A, FUCA1, FUT4, FUT8, GADD45A, GADD45G, GAK, GALNT9, GAS1, GATA3, GC, GCC2, GCNT4,
GDF11, GDNF, GDPD5, GEMIN5, GEMIN6, GGACT, GGT7, GHRL, GIMAP4, GJB3, GJC1, GLP1R, GLUL, GNAI1, GNAO1, GNAS, GNG11, GNPTAB, GNS, GOLGB1, GORASP1, GP1BB, GPATCH4, GPR137C, GPR162,
GPR19, GPR39, GPR6, GPRC5A, GRAMD2B, GRHL3, GRIK5, GRINA, GRM8, GSAP, GUCA1A, GUCA1ANB-GUCA1A, GUCA1B, GZF1, H2AC4, H2AC8, HAGH, HAND1, HAPLN1, HBA1, HBA2, HBEGF, HCST, HDAC10, HDHD2,
HEATR5A, HEPH, HK1, HLA-DQB1, HLA-DQB2, HMGA2, HNF4G, HNRNPU, HOXA2, HOXA5, HOXC8, HP, HPCA, HPDL, HPR, HPS1, HSD17B14, HSPB2, HTATSF1, HTR1D, IDH3B, IFFO2, IFIH1, IFITM1, IFITM2,
IFITM3, IFRD1, IGF2, IGFBP4, IGFBP6, IGSF1, IGSF11, IL17C, IL36A, IL4R, IL6, IL6R, IL6ST, INHBB, INTS6L, INVS, IP6K2, IQSEC2, IQSEC3, IRX5, ITGA1, ITGB1BP1, ITPKB, ITSN1, IVD,
JAKMIP2, JAML, JDP2, JMJD7, JMJD7-PLA2G4B, JOSD1, KANK1, KAT14, KATNA1, KCNC3, KCNE1, KCNE3, KCNH5, KCNK12, KCNQ2, KCNV1, KCTD12, KHDRBS2, KIAA0319L, KIAA1614, KIF12, KIF24, KIF26B, KIFC3, KITLG,
KIZ, KLHDC9, KLHL41, KLHL5, KLK1, KLK11, KLKB1, KMT5A, KMT5C, KNTC1, KPNA1, KRCC1, KRT83, KRTAP3-1, KRTAP3-3, KRTAP9-2, KRTAP9-3, KRTAP9-4, KRTAP9-6, KRTAP9-7, KRTAP9-8, KRTAP9-9, L3MBTL1, L3MBTL4, LAD1,
LAMA1, LAMA3, LAMB1, LDB2, LEAP2, LEFTY2, LGALS1, LGR4, LHB, LHFPL3, LHPP, LHX4, LIG4, LIMCH1, LIN7A, LINGO2, LINGO3, LIPI, LIX1L, LMBR1, LPAR3, LPL, LRFN1, LRFN5, LRP10,
LRP2, LRP5, LRRC14, LRRC24, LRRC4B, LRRC4C, LRRC66, LRRC75B, LRRFIP1, LRRFIP2, LRRN2, LRRTM1, LSAMP, LSM8, LTF, LY6E, LYG1, LYN, LYRM4, LYSMD4, LZTS1, MACROH2A2, MAEL, MAGED2, MAGI1,
MAMDC2, MAP1LC3A, MAP2, MAP3K15, MAP3K8, MAP3K9, MAP7, MAP7D3, MAPK4, MARCHF11, MAT2A, MB, MBNL1, MBNL2, ME1, MECOM, MECP2, MEF2D, MEGF8, MEIS1, MEMO1, MGAT4C, MIA2, MIAT, MIGA1,
MIR100HG, MLLT10, MLLT6, MME, MOB3C, MORN3, MOSPD2, MPDU1, MRC2, MRGPRF, MROH7, MRPL2, MRPL30, MRPL46, MSANTD3, MSI2, MSMP, MSRB2, MT1X, MT2A, MTA1, MTARC1, MTERF1, MTHFS, MTMR1,
MTRNR2L1, MTRNR2L10, MTRNR2L11, MTRNR2L13, MTRNR2L2, MTRNR2L3, MTRNR2L4, MTRNR2L5, MTRNR2L7, MXRA7, MYADM, MYB, MYH2, MYH7B, MYL10, MYLK2, MYO15B, MYOCD, MYOF, MYOM2, MZB1, NAAA, NAALADL1, NABP1, NANOS1,
NAT1, NAT2, NCEH1, NDEL1, NEBL, NEDD9, NEIL1, NEK6, NEK9, NEUROG1, NF1, NF2, NFASC, NFATC4, NFIB, NFIX, NFKB2, NFKBIB, NID2, NIFK, NIPSNAP1, NLGN2, NLRX1, NMRK1, NOCT,
NOL4, NOP16, NOVA2, NPHP1, NPPC, NPTX1, NPW, NQO1, NQO2, NR1D1, NR1I2, NR2F2, NR4A2, NR5A2, NRCAM, NREP, NRK, NRP1, NT5C2, NT5M, NTNG1, NTNG2, NTSR2, NUAK1, NUTM1,
OGDH, OLFM1, OPCML, OR52N2, OR8B8, ORMDL1, OSBPL8, OSGIN1, OSMR, OTULINL, OTX2, P2RX4, P3H3, P4HTM, PABIR3, PADI1, PADI2, PALM2AKAP2, PAQR8, PARP8, PARPBP, PATL2, PBX1, PCBP3, PCBP4,
PCDH1, PCDH11X, PCDH11Y, PCDH18, PCDH19, PCDH9, PCDHA4, PCDHB10, PCDHB4, PCDHB9, PCLO, PCOLCE, PCP4, PCSK9, PDCD1LG2, PDE4D, PDE4DIP, PDE6G, PDGFA, PDGFRA, PDHB, PDIA2, PDK1, PDLIM2, PDLIM5,
PDP1, PDZK1IP1, PEA15, PEAK1, PENK, PET117, PEX11G, PEX13, PGAM2, PGS1, PHLDB3, PHYKPL, PIGH, PIGQ, PIMREG, PIPOX, PITPNM3, PKIB, PKP2, PLA2G2C, PLA2G4B, PLA2G7, PLAA, PLAUR, PLCL2,
PLEKHA1, PLK2, PLK3, PLP2, PLRG1, PLXNA3, PLXND1, PMP22, PMS2, PNKD, PNPLA8, POGZ, POLI, POLR1E, POPDC2, PPAT, PPIP5K1, PPM1N, PPP1R17, PPP1R1A, PPP1R21, PPP3CA, PPP3R1, PRAF2, PRDM13,
PRDM14, PREX2, PRICKLE1, PRICKLE4, PRKCB, PRKCQ, PROS1, PROSER2, PROX1, PRR3, PRRG4, PRRT3, PSAT1, PSKH1, PTCH1, PTGR1, PTK2B, PTP4A3, PTPN14, PTPN18, PTX3, PVT1, PXYLP1, PYGO2, R3HDM2,
RAB11FIP1, RAB12, RAB17, RAB20, RAB34, RABGAP1L, RAC2, RAD51C, RAI1, RAI2, RANGAP1, RAP1A, RAPGEF3, RARB, RASA4, RASA4B, RASGEF1B, RASIP1, RASL11A, RBL2, RBM20, RBM3, RCAN2, RCL1, RCN3,
RELA, RER1, RERG, RFC3, RFK, RFTN1, RFX1, RGL3, RGS5, RHBDL3, RHOC, RHOJ, RHPN1, RIIAD1, RIT2, RNASET2, RNF112, RNF141, RNF19B, RNF213, RNPEPL1, ROBO1, RORA, RPS3A, RPS6KA2,
RPS6KA4, RSPO4, RTKN2, RTN1, RTN4RL1, RUBCNL, RUNX1, RUNX1T1, RUNX2, RUSF1, RWDD2B, S100A3, S100A4, S100A6, S100Z, SAMD13, SAMD3, SAMD4A, SAMD7, SAMHD1, SAP18, SAP30, SAT1, SAXO6, SBSPON,
SCAF4, SCAPER, SCMH1, SCN4B, SCN8A, SDC2, SDC3, SDCCAG8, SDHAF4, SEC22B, SEC31B, SELENOI, SELENOP, SEMA3D, SEMA5A, SEMA5B, SEMA7A, SEPTIN5, SERINC2, SERINC5, SERPINE2, SETBP1, SFRP2, SFXN5, SGO1,
SGSM1, SH3KBP1, SH3PXD2A, SHB, SHC2, SHISA3, SHISA9, SHISAL2A, SHLD1, SHOX2, SLC12A7, SLC17A5, SLC22A2, SLC22A4, SLC24A4, SLC25A15, SLC25A23, SLC25A40, SLC30A10, SLC35A3, SLC35B3, SLC38A6, SLC39A11, SLC39A8, SLC3A2,
SLC44A1, SLC7A5, SLC7A7, SLC7A8, SLCO1B1, SLCO1B3, SLCO1B7, SLCO4A1, SLMAP, SMCHD1, SMG1, SMIM14, SMIM19, SMIM23, SMOX, SMUG1, SNORD33, SNX12, SNX24, SNX30, SOBP, SOCS1, SOD2, SOX15, SOX21-AS1,
SOX3, SP140, SP140L, SP2, SPATA45, SPDYE4, SPECC1L, SPIN4, SPTBN4, SRGAP2, SSBP2, SSC4D, SST, SSUH2, ST3GAL1, ST3GAL3, ST3GAL6, ST8SIA3, STAC, STAMBPL1, STIM2, STING1, STK11IP, STK39, STMN4,
STOM, STON1, STON1-GTF2A1L, STPG1, STRADA, SULT1A1, SULT1A2, SULT1A3, SULT1A4, SUSD1, SUSD6, SVOPL, SYT3, SYTL4, TAC4, TAFA2, TAGLN2, TBC1D5, TBC1D9B, TBX2, TBX3, TCL1A, TCL1B, TDRD1, TDRD7,
TEAD4, TEK, TENM2, TENT5A, TERF1, TESC, TEX14, TEX30, TFDP1, TFDP2, TFDP3, TFEB, TFF3, THAP2, THG1L, TIMP3, TIMP4, TJP2, TLCD3A, TLE4, TLN1, TM4SF1, TM7SF2, TMED5, TMEM116,
TMEM121B, TMEM14B, TMEM14C, TMEM14DP, TMEM14EP, TMEM163, TMEM175, TMEM201, TMEM213, TMEM229A, TMEM234, TMEM235, TMEM86A, TMEM91, TMLHE, TMOD2, TMPRSS2, TNFAIP2, TNFAIP6, TNFRSF10A, TNFRSF10B, TNFRSF10C, TNFRSF10D, TNFRSF11B, TNFRSF8,
TNIK, TNNC1, TNNI2, TNNT2, TNRC18, TNS2, TOM1L1, TOX2, TOX3, TPCN2, TPM1, TRADD, TRAF1, TRAPPC13, TRAPPC6A, TRAPPC9, TRDN, TRIM37, TRIM38, TRIQK, TRMT2B, TRPM4, TSPAN10, TST, TTBK1,
TTC12, TTC17, TTC23, TTC32, TTC39C, TTLL11, TTLL7, TTYH1, TUBA4A, TWIST1, UBA52, UBAP2L, UBE2E3, UBOX5, UBXN10, ULK2, UPF3A, URAHP, UROS, USHBP1, USP49, UTRN, VARS2, VIM, VMA21,
VPS26C, VPS37A, VPS37B, VPS8, VSNL1, VSX2, VWA3B, VWA8, VWCE, WDR25, WFDC21P, WIPF1, WLS, WNT11, WNT2B, WNT3A, WWTR1, XKR7, XXYLT1, YIF1B, YPEL1, ZBTB20, ZBTB4, ZC3H12B, ZC3H12C,
ZCCHC12, ZCCHC18, ZCCHC7, ZDHHC14, ZDHHC24, ZDHHC3, ZEB1, ZEB2, ZFP14, ZFP64, ZIC5, ZMAT1, ZMYM5, ZNF266, ZNF277, ZNF322, ZNF394, ZNF398, ZNF561, ZNF562, ZNF606, ZNF667, ZNF709, ZRANB3, ZSWIM8

Study: GSE85347
